# XPOT

Organism: Homo sapiens
Source: Enrichr library LINCS L1000 CRISPR KO Consensus Sigs
Set type: genes differentially expressed after knockdown, knockout, mutation or overexpression of the named gene
Resource: https://maayanlab.cloud/sigcom-lincs/#/Download

Up-regulated or higher (245):
ELP5, C1S, ALDH1A1, MALL, CXCL10, RAB20, BICC1, DMD, IGFBP4, PALLD, NUSAP1, CRIP2, FMO2, CA2, ACTN4, CTNND1, TMEM176B, CAPNS1, SERPINB4, CD40, MAGEA3, PLPP1, ARL14, RMND1, MDFIC,
RGCC, ADIRF, PTTG1, SUB1, LXN, ACOT7, GRIA2, MBOAT7, KRT20, MCM5, ETHE1, SOWAHC, SPINT2, C3, RBPMS, CXCL12, CENPX, LASP1, HAUS7, FGFR3, LYPD3, HACL2, PHACTR2, CKS1B, NES,
GATM, ITM2A, EIF3I, SORBS1, CLIC3, IDO1, KIF1B, PMP22, PLVAP, RUVBL2, STOML2, FBL, DSG3, PIR, SAMM50, HILPDA, GPI, PDK4, CSK, GZMA, TRIM16, ALDH7A1, TFF1, NUDT11, ADCY3,
CRIP1, ARB2A, TST, AQP3, IL32, NQO2, RARRES2, CCNB1, RCAN2, ADM, SLC2A1, UBE2S, ZNF185, PAFAH1B3, SERPINB1, RGS5, EHBP1, OIP5, PTGER4, GRK5, COG2, EGLN3, SNCAIP, BHLHE41, NT5DC2,
PDZK1, MYL9, S100A10, CXCL9, SLCO4A1, IL2RB, SERPINB3, APOBEC3B, LYZ, KLF4, LIMA1, EFEMP1, KRT13, PCGF2, CD2, OGFOD3, NTS, PIP4K2B, MYOF, TRIM29, POLR2I, AKR7A2, FHL1, CAMK2N1, KRT19,
AKAP12, CEACAM7, CLTB, SPRR3, AKR1B10, APOLD1, SLC27A2, SCD, TAX1BP3, GLRX5, CLIC4, NPY1R, CRK, IL1R2, ANXA2, RHOA, HEPH, CLCA4, KRT16, GSTA4, RAMP3, RANBP1, SLC6A8, GZMB, EZR,
NNMT, IMPA2, DUSP5, RASIP1, TNFSF10, HLA-DPB1, COTL1, AGT, SERPING1, FLT1, SEMA3F, GPX2, EHD2, NHERF1, GPX3, ANOS1, PDZK1IP1, RHOBTB3, SLC4A4, DEPP1, CHN1, ENPP2, NAE1, CXCL13, SLAMF7,
FBLN1, CYP26B1, PLAC8, MTA1, LGALS2, SERPINB9, TMEM47, SIAH2, SLC1A3, LY6D, FXYD5, ADAM28, ALDH3A1, CCL19, JAM3, PRF1, HMGCS2, ASPH, PPARG, COX7A1, ELN, LEPROTL1, S100A7, NR1H3, CLU,
ALDOA, NTRK2, RUNX3, TPM2, STX7, VCAM1, GZMK, SPRR2B, TMEM14A, IDH3A, LHFPL6, KRT17, NID2, SPRR1A, CYFIP1, RHOB, DAAM2, MAP7, IRF4, CHEK2, XPO7, GCH1, RIDA, EPB41L3, L1CAM,
EDNRB, GPAA1, MFAP5, PIM1, PI3, AEBP1, AKR1C3, PSCA, DAB2, TMEM176A, MTHFD1, RUVBL1, P3H2, PGD, ISYNA1, PSMB3, CHMP6, S100P, RHOF, CCR7

Down-regulated or lower (245):
SCAF4, SCG5, MFAP3L, LEPROT, GPNMB, DEGS1, TRIM22, DPYD, CKAP4, USP18, SLC34A2, SH3BGRL, CAMP, MECOM, IFIT2, CXCL1, ATP9A, RNASE1, ITPR1, LST1, UQCR11, SLC1A1, ARSJ, IFI16, ZFP36L1,
SC5D, COL4A5, CDC42SE1, APOB, PPFIBP1, IFITM2, UBE2L6, ATP2B1, DDIT3, CASP2, CEBPB, HP, DMBT1, RPL36, KDM5A, NFAT5, TMEM63A, SPIN1, CHRNA9, PRKAR1A, FLRT3, ESR1, IFIT1, EIF4E2, COCH,
BICD1, CNIH4, SPRY4, FCN1, IFI6, SP110, GOLGA8H, MS4A3, CREBBP, FICD, ZNF586, CYP1B1, ITGAM, PRG2, TDO2, BBX, IFI44L, DCBLD2, BCL2A1, PTK2B, ISG15, NBPF10, PEG10, PDGFC, PHLDA1,
AQP9, ZNF3, ZNF654, HK3, TUBB2B, ERGIC2, COL2A1, GNAS, CTSG, MDK, NPTX1, OAS2, ENC1, GULP1, SCGB1A1, EIF2AK3, THBS1, FLG, ADGRL2, KIF1A, ORM1, BCHE, ZBTB16, HSPA1A, MARCO,
EXPH5, COL9A2, ARHGAP29, DKK1, MMP8, F3, NPIPB3, IFIH1, CTSD, RNASE2, PGLYRP1, OAS1, HERC6, NFATC3, WASL, ARL4D, IFI27, SLC39A8, EBLN2, KCTD12, PLEKHB1, TREM1, PPBP, NAV2, RPS27L,
LMO3, DEFA4, RNASE3, HTRA1, FNTA, CEACAM8, GDF15, BPI, SYT17, SCN3A, REG3A, TNFRSF10B, KDM3A, SCGB1D2, CYP4B1, EPCAM, RBP1, IRF9, IFIT5, SRSF11, ANKRD11, RGS4, NKX2-1, RNF167, SERPINB2,
MAP1B, HSPH1, CHI3L1, IFITM1, TMC5, MAFB, ARL8B, PF4, STK26, SCGB2A1, PLA1A, TIMM22, MBP, TFPI2, NVL, AMIGO2, RETN, S100A12, MX1, LRRFIP1, TTLL7, ALCAM, LSM5, F5, RPS26,
IPO13, CTBS, CCL20, ASCL1, IRF7, ANO10, OAS3, NOTCH2NLA, ATP5F1E, BARD1, CLDN3, IGFBP2, WFDC2, MLPH, BST2, BCAT1, S100A6, C5AR1, PLK2, STAG3, PDPK1, WT1, BTBD1, DEFB1, NCF2,
ATG16L1, GNG5, SEC24D, GAPDH, SMURF2, RGS17, DNMT3A, APOA1, LIF, APOA2, DDX3Y, NSG1, SP100, TATDN2, CCDC47, TNFRSF12A, STAT1, HAL, HNRNPH1, BPIFA1, ZNF721, PENK, EPX, SEC11A, CAPZA1,
KIRREL1, PTX3, GNA11, LCN2, GALNT6, MT1E, IRX5, SPOCK1, SPINK1, GAS7, IDS, LYPD1, CFI, IFI44, BRD2, CXCL8, SOBP, NAP1L1, ARG1, MX2
